Organism: Homo sapiens
Source: Enrichr library LINCS L1000 Chem Pert
Set type: genes differentially expressed after treatment with a drug or compound
Resource: https://clue.io/

Up-regulated or higher (62):
ACO2, ACTB, ADCY3, ADRA1A, AHNAK, AK2, ARHGAP25, ARL6IP4, ASAP2, ATF4, ATP2A3, ATP2C1, ATP5PD, ATXN7L1, BET1, BLNK, BLOC1S1, BNC2, BPESC1, C11orf71, CASP6, CCDC59, CCNH, CDC45, CGGBP1,
CGREF1, CHD3, COL1A1, CROCC, DLG3, DNASE1L1, DPM2, DSG2, DSP, EBP, EFCAB11, EIF4E2, ELAC2, ELK4, EPAS1, ERAP1, ERBIN, FAIM, FMO2, GBX1, GPATCH8, HEMK1, IGSF9B, KIF5C, LOXL1,
MFNG, PACSIN3, POU5F1P4, PRCP, PRKAR1A, PRKAR1B, RASGRF1, SLC5A6, SMC1A, TIPARP, USP14, UTP25

Down-regulated or lower (73):
- KAT8 (lysine acetyltransferase 8)
- ANAPC5 (anaphase promoting complex subunit 5)
- ZNF862 (zinc finger protein 862)
- NPR1 (natriuretic peptide receptor 1)
- ITPR1 (inositol 1,4,5-trisphosphate receptor type 1)
- ARSD (arylsulfatase D)
- RPA1 (replication protein A1)
- RIPOR1 (RHO family interacting cell polarization regulator 1)
- ITGA2 (integrin subunit alpha 2)
- INTS9 (integrator complex subunit 9)
- ATXN2L (ataxin 2 like)
- PSG1 (pregnancy specific beta-1-glycoprotein 1)
- RREB1 (ras responsive element binding protein 1)
- IFT74 (intraflagellar transport 74)
- NR0B1 (nuclear receptor subfamily 0 group B member 1)
- HUS1 (HUS1 checkpoint clamp component)
- ZNF821 (zinc finger protein 821)
- TOX4 (TOX high mobility group box family member 4)
- AP2B1 (adaptor related protein complex 2 subunit beta 1)
- HUNK (hormonally up-regulated Neu-associated kinase)
- REEP4 (receptor accessory protein 4)
- COPS7B (COP9 signalosome subunit 7B)
- PPP6R1 (protein phosphatase 6 regulatory subunit 1)
- IMPG1 (interphotoreceptor matrix proteoglycan 1)
- FRS3 (fibroblast growth factor receptor substrate 3)
- NR0B2 (nuclear receptor subfamily 0 group B member 2)
- ACOX1 (acyl-CoA oxidase 1)
- ZNF83 (zinc finger protein 83)
- ALOX5AP (arachidonate 5-lipoxygenase activating protein)
- HDGFL3 (HDGF like 3)
- CCDC30 (coiled-coil domain containing 30)
- CREBBP (CREB binding lysine acetyltransferase)
- ZXDB (zinc finger X-linked duplicated B)
- ASS1 (argininosuccinate synthase 1)
- OR10J1 (olfactory receptor family 10 subfamily J member 1)
- PKLR (pyruvate kinase L/R)
- ZXDC (ZXD family zinc finger C)
- PARM1 (prostate androgen-regulated mucin-like protein 1)
- ATP8B2 (ATPase phospholipid transporting 8B2)
- PTPRC (protein tyrosine phosphatase receptor type C)
- INO80B (INO80 complex subunit B)
- EMC8 (ER membrane protein complex subunit 8)
- NPEPL1 (aminopeptidase like 1)
- IPO7 (importin 7)
- ARHGAP11A (Rho GTPase activating protein 11A)
- DYRK2 (dual specificity tyrosine phosphorylation regulated kinase 2)
- AGL (amylo-alpha-1,6-glucosidase and 4-alpha-glucanotransferase)
- P2RY13 (purinergic receptor P2Y13)
- SOX11 (SRY-box transcription factor 11)
- GNPDA1 (glucosamine-6-phosphate deaminase 1)
- COX7C (cytochrome c oxidase subunit 7C)
- HSPH1 (heat shock protein family H (Hsp110) member 1)
- TANC2 (tetratricopeptide repeat, ankyrin repeat and coiled-coil containing 2)
- KRT31 (keratin 31)
- ALDH3A2 (aldehyde dehydrogenase 3 family member A2)
- KCND3 (potassium voltage-gated channel subfamily D member 3)
- ZNF10 (zinc finger protein 10)
- PRPF18 (pre-mRNA processing factor 18)
- CYP2E1 (cytochrome P450 family 2 subfamily E member 1)
- BCAT1 (branched chain amino acid transaminase 1)
- KCNK7 (potassium two pore domain channel subfamily K member 7)
- MOG (myelin oligodendrocyte glycoprotein)
- AFF1 (ALF transcription elongation factor 1)
- PCLAF (PCNA clamp associated factor)
- OSBPL7 (oxysterol binding protein like 7)
- MPP3 (MAGUK p55 scaffold protein 3)
- EPHA3 (EPH receptor A3)
- NUBP2 (NUBP iron-sulfur cluster assembly factor 2, cytosolic)
- ATP6V0A2 (ATPase H+ transporting V0 subunit a2)
- PPP2R5D (protein phosphatase 2 regulatory subunit B'delta)
- POU3F2 (POU class 3 homeobox 2)
- LIMCH1 (LIM and calponin homology domains 1)
- PPP1R14B (protein phosphatase 1 regulatory inhibitor subunit 14B)

Gene set: CPC014 HEPG2 6H-wortmannin-10.0
